BC-75-FA82_0.01uM
Homo sapiens, Harmonizome dataset NIBR DRUG-seq U2OS MoA Box Gene Expression Profiles

Dose=0.01uM, (3S,14R,16S)-16-[(1R)-1-hydroxy-2-{[3-(1-methylethyl)benzyl]amino}ethyl]-3,4,14-trimethyl-1,4-diazacyclohexadecane-2,5-dione, beta-Secretase 1 (BACE1) Inhibitors targeting BACE1 (Novartis, 25163982)

Link: https://pubchem.ncbi.nlm.nih.gov/compound/25163982
Set type: drug perturbation
Association: gene-drug perturbation associations by differential expression of gene following drug perturbation
Measurement: gene expression by RNA-seq

Increased expression (4):
- PXDN (peroxidasin)
- ENTPD8 (ectonucleoside triphosphate diphosphohydrolase 8)
- KLF5 (KLF transcription factor 5)
- MRPS21 (mitochondrial ribosomal protein S21)

Decreased expression (94):
STX16 DHRS2 HMGCL YBX1 MCM3 PEMT ZNF749 SRSF9 PPP1R11 FBXW5 MRM2 BANF1 EIF1 SLC7A8 SLC71A2 PIP4P1 LRRC20 C1orf122 WBP1 RPN1 TFDP1 MISP COX7A2 POC1A REX1BD
UBALD2 RING1 RPL3 SIVA1 MVK EEF1A1 USP5 SERF2 CDK2AP2 TRIR MAGEA1 QSOX1 UBAC1 RBM3 TSPAN9 HMOX2 ARL2BP PHB2 RBM19 PPM1G MLST8 SLC1A5 RAB5C GCAT IST1
SDF2L1 TARDBP NFS1 CENPX MRPS5 COPRS PSMD8 EFEMP2 NME3 HSD11B1L MRPS18B TMED9 SH3BGRL3 ZNF428 HNRNPD CHCHD5 CLIC1 HNRNPAB REEP4 NUDT22 CLPTM1L CALM3 MAPK12 CCNY AP1S1
CENPM REXO2 HAX1 NRBP1 OBSL1 JPT1 NENF POLR2J MIA3 CDC25C AKR1B1 L3MBTL2 NME4 PXMP2 ACAD9 PKIG RHOC MRPL13 GPX1
